Organism: Homo sapiens
Source: Harmonizome dataset LINCS L1000 CMAP Signatures of Differentially Expressed Genes for Small Molecules
Set type: small molecule perturbation
Association: gene-small molecule associations by differential expression of gene following small molecule perturbation
Measurement: gene expression by L1000 assay

Increased expression (92):
DRC9 SLC22A4 TMEM41B EPAS1 IDS PPP1R15A PLPP3 BMP2 NR4A3 VEGFA OPTN LDLR NIBAN1 MIR22HG TUBB2A DUSP5 ATP2B1 IL7R NUCB2 KLF4 HMOX1 GEM MAFF SLC2A3 MAP1LC3B
IRF1 F2RL1 SLC7A11 H1-2 BCL3 VNN1 NFKBIA MLF1 TUFT1 EPHA3 ATF3 GLRX DNAJB9 NSDHL FADS1 TNIP1 LTB JAG1 BIRC3 FHL1 GOLT1B XBP1 ISG20 HMGCR CD9
RASGRP1 RELB HMGCS1 SOD2 CETN2 TMSB15A KLF6 FOS CRIP1 IL32 EZR HPSE ARMCX1 MSMO1 SDC4 GDI1 HSPA13 SFN IL1A TNFAIP3 LARP6 CPM TNFAIP6 SMAD3 IER3
ICAM1 BASP1 1060P11.3 PHLDA1 CYP51A1 CLU IDI1 CCL20 HBP1 GABARAPL1 NTRK2 INSIG1 STC1 MSMB HBEGF CDKN1A DDIT4

Decreased expression (59):
- ANAPC1 (anaphase promoting complex subunit 1)
- ANKS1A (ankyrin repeat and sterile alpha motif domain containing 1A)
- ANP32A (acidic nuclear phosphoprotein 32 family member A)
- ATR (ATR checkpoint kinase)
- AURKA (aurora kinase A)
- BMP4 (bone morphogenetic protein 4)
- BUB1 (BUB1 mitotic checkpoint serine/threonine kinase)
- CCNA2 (cyclin A2)
- CDC20 (cell division cycle 20)
- CDC25B (cell division cycle 25B)
- CDKN3 (cyclin dependent kinase inhibitor 3)
- CEBPA (CCAAT enhancer binding protein alpha)
- CENPA (centromere protein A)
- CX3CR1 (C-X3-C motif chemokine receptor 1)
- DCPS (decapping enzyme, scavenger)
- DDX3Y (DEAD-box helicase 3 Y-linked)
- DPH2 (diphthamide biosynthesis 2)
- F12 (coagulation factor XII)
- FABP5 (fatty acid binding protein 5)
- FAM216A (family with sequence similarity 216 member A)
- GATA2 (GATA binding protein 2)
- GNAS (GNAS complex locus)
- GOLGA8A (golgin A8 family member A)
- GOLGA8H (golgin A8 family member H)
- GRIA2 (glutamate ionotropic receptor AMPA type subunit 2)
- HEY1 (hes related family bHLH transcription factor with YRPW motif 1)
- HMMR (hyaluronan mediated motility receptor)
- HOXC6 (homeobox C6)
- ICMT (isoprenylcysteine carboxyl methyltransferase)
- JADE2 (jade family PHD finger 2)
- KIF20A (kinesin family member 20A)
- LAMA4 (laminin subunit alpha 4)
- MAP2K6 (mitogen-activated protein kinase kinase 6)
- MGST2 (microsomal glutathione S-transferase 2)
- MKI67 (marker of proliferation Ki-67)
- NDN (necdin, MAGE family member)
- NR2F2 (nuclear receptor subfamily 2 group F member 2)
- PIK3R1 (phosphoinositide-3-kinase regulatory subunit 1)
- PLAC8 (placenta associated 8)
- PLK1 (polo like kinase 1)
- PTCH1 (patched 1)
- PURA (purine rich element binding protein A)
- RGS2 (regulator of G protein signaling 2)
- RHOBTB3 (Rho related BTB domain containing 3)
- RXYLT1 (ribitol xylosyltransferase 1)
- SMARCA4 (SWI/SNF related BAF chromatin remodeling complex subunit ATPase 4)
- SORL1 (sortilin related receptor 1)
- SPDL1 (spindle apparatus coiled-coil protein 1)
- SPON2 (spondin 2)
- TARBP1 (tRNA guanosine 2 -O-methyltransferase TARBP1)
- TBC1D4 (TBC1 domain family member 4)
- TBC1D9B (TBC1 domain family member 9B)
- TCN1 (transcobalamin 1)
- TLE1 (TLE family member 1, transcriptional corepressor)
- TNC (tenascin C)
- TSEN2 (tRNA splicing endonuclease subunit 2)
- UBE2S (ubiquitin conjugating enzyme E2 S)
- UGT2B28 (UDP glucuronosyltransferase family 2 member B28)
- ZW10 (zw10 kinetochore protein)

Gene set: BRD-A20697603_598226_HT29_6.0_h_10.0_um
